Regionally Specified Cns Sequential GSE149864 3
Homo sapiens, Enrichr library RNAseq Automatic GEO Signatures Human

Study: GSE149864
Set type: genes differentially expressed between conditions of a GEO RNA-seq study

Up-regulated or higher (250):
ABAT, ABCD2, ACADSB, ADAMTS18, ADAMTS9, ADARB2, ADGRA1, ADGRG7, ADIPOR2, AGT, AJAP1, AK5, ANKS1B, ASIC2, ATP1A1, ATP2B2, BEND4, BHLHE22, BMP3, C11orf87, C15orf61, C1QL3, C22orf42, CABP1, CACNA1D,
CACNB2, CADPS2, CALY, CAMK1G, CCN3, CDC14B, CDH10, CDH13, CDH20, CDH8, CDR1, CHAC1, CHCHD10, CHST11, CLEC2L, CNGA3, CNTNAP3B, COLGALT2, CREG2, CRTAC1, CSMD2, CSPG5, CYB561, DDC, DIRAS2,
DMD, DNAH9, DNER, DOCK10, DPP10, DUSP4, DYNC1I1, ELAVL4, ENDOD1, ESRRG, FABP3, FAM131C, FAM167A, FEZF1, FITM2, FJX1, FOXG1, FRMPD4, GABRA1, GABRA3, GABRB1, GABRB2, GABRG2, GCK, GDNF,
GJD2, GLRB, GPR50, GPR6, GPRC5B, GPX3, GRIK1, GRIN2B, GRIN3A, GRM8, GSG1L, GUCY1A1, GUCY1B1, HCRTR2, HPCAL4, HRC, HS6ST2, IDH3A, IRS1, IRS2, ITPKB, KCNC4, KCNIP1, KCNJ5, KCNJ9,
KCNK9, KCNMA1, KCTD8, KIAA1217, KIF17, KLHL1, KLHL14, LHX2, LHX5, LPL, LRTM2, MAF, MAGEE1, MAL2, MAP3K9, MARCHF11, MASP1, MBP, MEGF11, MFAP3L, MKRN3, MN1, MNX1, MTUS1, MYO10,
MYO16, MYRIP, N4BP3, NEK10, NELL1, NEUROD1, NOVA1, NPNT, NPTX1, NR2F1, NR3C1, NR4A1, NRIP3, NRTN, NT5DC3, NTN1, NUAK1, NYAP2, ONECUT3, OTP, PABPC1L2A, PABPC1L2B, PAK6, PAX6, PCDH20,
PCDHGA10, PCDHGB7, PCSK1, PDE1C, PDE4B, PHLDA1, PID1, PITPNM1, PITPNM3, PLCB1, PLEKHD1, PLK3, PLPPR4, PLXNA1, POU3F3, PPP1R14C, PPP1R16B, PPP4R4, PRDM13, PTCH1, PTDSS1, PTER, PTPRE, RAB27B, RADX,
RALYL, RASGRF1, RBM24, RETREG1, RGS7BP, RHBDL3, RNF175, RNF220, ROBO1, RORB, RXRG, SALL3, SCG2, SDC1, SEMA5A, SEPTIN4, SERTAD4, SERTM2, SEZ6, SHC3, SHISA2, SIAH3, SIK2, SIK3, SIX3,
SLC12A5, SLC16A2, SLC22A23, SLC23A2, SLC24A3, SLC25A44, SLC6A1, SLC6A17, SLC6A9, SLC8A3, SLITRK2, SLITRK3, SMAD3, SMOC1, SORCS3, SOWAHA, SPRED3, SRL, STK32B, STS, STXBP5, SULF1, SUSD4, SV2A, SYT17,
TACC1, TBR1, TEAD1, TFRC, TMEM130, TMEM151A, TMEM196, TMEM47, TNC, TNFRSF19, TRAF3, TRH, TRPM3, TSHZ3, TTC13, TTYH1, UBASH3B, UNC80, VGF, VSNL1, VWA5B1, WASF3, WHRN, WNT5B, WWOX

Down-regulated or lower (250):
AC010980.2, AC090498.1, AMOT, ANO5, ANOS1, ANXA2, ARAP2, ARHGAP28, B3GALNT1, B3GAT2, BBX, BCL11A, BCL11B, BMPER, BNC2, CALHM5, CASP3, CBFB, CD74, CDH6, CDK15, CDK5RAP2, CHGA, CHRDL1, CHRM2,
CHRNA3, CHRNA5, CHRNA6, CHRNA7, CHRNB4, CLUL1, CNR1, CNTLN, CPAP, CPNE3, CRABP1, CREB3L4, CREB5, CSNK1G1, CTHRC1, CTNND1, CTXN3, CYP26A1, DCBLD2, DRAXIN, DSC2, DSCAML1, DUSP10, EBF1, EBF2,
EBF3, EDIL3, EGFLAM, ELAVL2, ENC1, EOMES, EPB41L3, EPHA5, ETFB, ETV3L, EVX1, EVX2, EZR, FAM78B, FGF14, FILIP1L, FRMD4B, FRMPD1, FZD7, GALNT10, GARNL3, GAS2, GCNT2, GFRA1, GFRA2,
GLB1L3, GPC5, HENMT1, HNRNPH3, HOXB2, HOXB3, HS3ST2, HTR3A, HTR3B, IGF2BP1, IRAK3, IRS4, IRX1, IRX2, IRX2-DT, ISL1, ISL2, ITPRIP, JUN, JUP, KCNK10, KCTD16, KIF13A, KIT, KITLG,
KLF7, KLHL13, KLHL4, L3MBTL3, LHX9, LMX1B, LRRC55, LYPD1, MAB21L1, MAFB, MAML2, MAN2A1, MBNL2, MCC, MDGA1, MEIS1, MGAT4C, MID1, MLLT3, MSC, MSN, MTUS2, MYC, NCAPG, NCAPG2,
NECTIN3, NEFL, NEFM, NGFR, NHLH2, NPR2, NR5A2, NWD2, NXN, OLFM3, OLFML2B, P2RX2, P2RX3, PALS2, PAPPA, PAPPA2, PARM1, PAX2, PCBP3, PCP4, PCYT1B, PDCD4, PDE4DIP, PDZRN4, PELI1,
PELI2, PHOX2A, PHOX2B, PIEZO2, PIK3CD, PIRT, PLCL1, PLEKHG3, POU2F2, POU4F1, POU4F2, POU4F3, POU6F2, PPP1R1C, PRKAB2, PRKG1, PRKG2, PRLHR, PRLR, PROX2, PRPH, PRSS12, PTGFR, PTN, PTPN13,
PTPRR, QARS, RAI14, RAP2B, RBM20, RBMS1, RBMS3, RELN, RFTN1, RGS10, RHOU, RIN2, RND3, RP11-415I12.2, RP11-546B8.6, RP6-24A23.6, RPRM, RSPO3, RUNX1, RUNX1T1, S100A10, S100A13, SATB1, SEMA3C, SEMA3D,
SH3BGRL2, SHC1, SHISA6, SIPA1L2, SIX1, SIX4, SLC10A4, SLC35F4, SLC5A7, SLC9A9, SMAD1, SPECC1L-ADORA2A, SPRY2, SPTSSB, SRGAP1, ST6GAL2, SV2B, SVIP, SYNPR, TAFA1, TAFA2, TBX2, TBX20, TCF7L2, TES,
TFAP2C, THSD7B, TIAM2, TLE1, TLX1, TLX3, TMC3, TMEFF2, TMEM132C, TMEM163, TMEM233, TMEM255A, TMPRSS3, TMTC2, TNFRSF1A, TNIK, TRARG1, TXNIP, VIM, VLDLR, ZEB2, ZFHX2, ZFTA, ZIC2, ZNF385D
